Organism: Homo sapiens
Source: CM4AI KOLF21J CRISPRi Gene Perturbation Atlas, Harmonizome

Up-regulated genes (282):
ABCA13, ABHD6, ACAD10, ACCSL, ACTA2, ADGRL3, AGT, AGTR1, AKAP14, ALOXE3, AMDHD1, AMER2, ANKFN1, ANO3, AP5Z1, APOBEC3A, ARHGEF17, ARHGEF25, ASB18, ASCL5, ASPG, ATF5, ATG2B, ATP11A, ATP1A4,
B4GALNT2, BSND, BTC, C11orf16, C1orf53, C2CD4A, C4BPA, CACNA2D4, CAGE1, CALHM3, CAMK2A, CATSPER3, CBX1, CCDC177, CCR6, CD79A, CDH10, CEACAM16, CEACAM20, CHEK2, CHRNA10, CHRNG, CLDN2, CLEC2B, CLEC4G,
CLIC5, CLRN2, CLSTN2, CMC1, COL8A1, CPED1, CRHR1, CSGALNACT1, CWC22, CXCL14, CXCR2, CYGB, CYP3A4, DCP1B, DDTL, DEFB107B, DEPP1, DEPTOR, DHH, DQX1, DSG4, EHF, ENTPD3, EPHX4, ERAP2,
ERBB4, ESPNL, EVI2A, EXT1, EZHIP, FAM3D, FCER2, FGF18, FGF4, FGFBP1, FGFBP2, FGFR1, FNDC9, FOXS1, FRK, GABRR1, GAD2, GAGE10, GASK1A, GASK1B, GATA2, GCNT3, GDF10, GDF7, GJA10,
GNA15, GNG8, GPR150, GPR26, GPRC5A, GRAP2, GSTM2, GYS2, H4C5, HBZ, HCLS1, HEATR9, HMX3, HRG, HSBP1L1, HSD11B1, IARS2, IGFL4, IL21R, IMPG2, IQCC, IRF8, ITGA11, JADE3, KCNA7,
KCNK10, KLHL32, KLK15, KRT86, KRTAP12-3, LANCL3, LCT, LGR5, LIX1, LMOD1, LOX, LRP1B, LVRN, LY6H, LY6L, LY6S, LY96, LYL1, MAMLD1, MAMSTR, MC5R, MELTF, MEPE, MFSD6L, MGP,
MITD1, MLC1, MMAB, MORC1, MPL, MUC22, MYO16, MYO1A, MYOC, NAA11, NAT2, NCAM1, NLRP14, NPIPA8, NPY2R, NSUN7, NT5C1A, OAF, OPTC, OR10A4, OR13C3, OR1B1, OR2AG1, OR56B2, OVOL1,
PABPC1L2A, PARP12, PARVG, PDCD1LG2, PDCD4, PDE1B, PDE6A, PDE6C, PGA5, PIGZ, PLET1, PLXDC1, POMC, POU4F1, PPARGC1A, PPM1D, PRG3, PRR11, PRRT4, PTH1R, PTK6, PTP4A1, PXT1, RASSF10, RBFOX3,
REN, RFPL2, RFX6, RGPD3, RGS4, RMP24, ROPN1B, RPL3L, RSPH9, RTN4RL1, SAA1, SAA2, SCN2B, SDR9C7, SEMA3C, SFXN3, SIGLEC9, SIRPB1, SIT1, SLAMF6, SLC22A24, SLC31A2, SLC35G5, SLC38A12, SLC5A8,
SLC6A7, SMIM38, SMIM41, SNAI2, SOAT1, SORD, SOST, SP100, SP6, SPACA9, SPATA2L, SPATC1, SPINK6, SPOCK2, SRRM5, SSUH2, STPG3, STRA6, SYCP1, TBCD, TBX3, TBX4, TDRD1, TEX29, TEX46,
TG, TGM5, TLDC2, TMEM132D, TMEM200B, TMEM209, TMEM238L, TMEM31, TMPRSS11A, TNFRSF17, TNFSF4, TNNI2, TRIM29, TRIM47, TRIM77, TRPC1, TRPC7, TRPM1, TSSK1B, UFSP1, URM1, USH1G, VCX, VWA3B, ZC3H12D,
ZNF138, ZNF467, ZNF492, ZNF525, ZNF566, ZNF703, ZSWIM4

Silenced gene: SLC22A23
